Gene set: CPC018 SKB 24H-rottlerin ncgc00025228-11-10.0
Species: Homo sapiens
Database: Enrichr library LINCS L1000 Chem Pert
Set type: genes differentially expressed after treatment with a drug or compound
Resource: https://clue.io/

Up-regulated or higher (64):
- ACTG1 (actin gamma 1)
- ADAMTS8 (ADAM metallopeptidase with thrombospondin type 1 motif 8)
- ALDOB (aldolase, fructose-bisphosphate B)
- ALG8 (ALG8 alpha-1,3-glucosyltransferase)
- ANXA2P1 (annexin A2 pseudogene 1)
- ANXA2P2 (annexin A2 pseudogene 2)
- APAF1 (apoptotic peptidase activating factor 1)
- ASRGL1 (asparaginase and isoaspartyl peptidase 1)
- ATP11B (ATPase phospholipid transporting 11B (putative))
- ATP2C1 (ATPase secretory pathway Ca2+ transporting 1)
- BAZ2A (bromodomain adjacent to zinc finger domain 2A)
- BEX4 (brain expressed X-linked 4)
- BICD2 (BICD cargo adaptor 2)
- BRCA2 (BRCA2 DNA repair associated)
- C5 (complement C5)
- CACNA1D (calcium voltage-gated channel subunit alpha1 D)
- CCL25 (C-C motif chemokine ligand 25)
- CCND1 (cyclin D1)
- CCNE2 (cyclin E2)
- CDHR1 (cadherin related family member 1)
- CEP97 (centrosomal protein 97)
- COL1A1 (collagen type I alpha 1 chain)
- CPA4 (carboxypeptidase A4)
- CYP2R1 (cytochrome P450 family 2 subfamily R member 1)
- DHRS7 (dehydrogenase/reductase 7)
- DUSP11 (dual specificity phosphatase 11)
- EPOR (erythropoietin receptor)
- ERLIN1 (ER lipid raft associated 1)
- FLT1 (fms related receptor tyrosine kinase 1)
- FSCN1 (fascin actin-bundling protein 1)
- GDI2 (GDP dissociation inhibitor 2)
- GLO1 (glyoxalase I)
- GRHPR (glyoxylate and hydroxypyruvate reductase)
- GUF1 (GTP binding elongation factor GUF1)
- IL13RA1 (interleukin 13 receptor subunit alpha 1)
- INF2 (inverted formin 2)
- ING1 (inhibitor of growth family member 1)
- IPPK (inositol-pentakisphosphate 2-kinase)
- ITGA4 (integrin subunit alpha 4)
- JUN (Jun proto-oncogene, AP-1 transcription factor subunit)
- KAZN (kazrin, periplakin interacting protein)
- KCNK15 (potassium two pore domain channel subfamily K member 15)
- KDM4A (lysine demethylase 4A)
- KDM4B (lysine demethylase 4B)
- KLHL27 (kelch like family member 27)
- KRT8P12 (keratin 8 pseudogene 12)
- MAGOHB (mago homolog B, exon junction complex subunit)
- MVB12B (multivesicular body subunit 12B)
- NPC1 (NPC intracellular cholesterol transporter 1)
- NPEPL1 (aminopeptidase like 1)
- NR3C1 (nuclear receptor subfamily 3 group C member 1)
- PDGFRL (platelet derived growth factor receptor like)
- PKLR (pyruvate kinase L/R)
- PLA2G2E (phospholipase A2 group IIE)
- PMM2 (phosphomannomutase 2)
- PPFIBP2 (PPFIB scaffold protein 2)
- PRPF18 (pre-mRNA processing factor 18)
- PTK2B (protein tyrosine kinase 2 beta)
- RBM15B (RNA binding motif protein 15B)
- REEP4 (receptor accessory protein 4)
- SLC27A3 (solute carrier family 27 member 3)
- SYNGR3 (synaptogyrin 3)
- TAPBPL (TAP binding protein like)
- XRCC4 (X-ray repair cross complementing 4)

Down-regulated or lower (88):
- AAK1 (AP2 associated kinase 1)
- AASDHPPT (aminoadipate-semialdehyde dehydrogenase-phosphopantetheinyl transferase)
- ABI2 (abl interactor 2)
- ACKR4 (atypical chemokine receptor 4)
- ADO (2-aminoethanethiol dioxygenase)
- AGXT (alanine--glyoxylate aminotransferase)
- ALCAM (activated leukocyte cell adhesion molecule)
- ALOX5AP (arachidonate 5-lipoxygenase activating protein)
- APRT (adenine phosphoribosyltransferase)
- ARHGEF16 (Rho guanine nucleotide exchange factor 16)
- ARSD (arylsulfatase D)
- ATF4 (activating transcription factor 4)
- ATG3 (autophagy related 3)
- ATG4A (autophagy related 4A cysteine peptidase)
- ATP6V0E1 (ATPase H+ transporting V0 subunit e1)
- AURKA (aurora kinase A)
- BCAM (basal cell adhesion molecule (Lutheran blood group))
- BCLAF1 (BCL2 associated transcription factor 1)
- BLK (BLK proto-oncogene, Src family tyrosine kinase)
- BTBD3 (BTB domain containing 3)
- CACNB1 (calcium voltage-gated channel auxiliary subunit beta 1)
- CAPRIN1 (cell cycle associated protein 1)
- CASP2 (caspase 2)
- CCDC25 (coiled-coil domain containing 25)
- CCDC81 (coiled-coil domain containing 81)
- CCL18 (C-C motif chemokine ligand 18)
- CCL8 (C-C motif chemokine ligand 8)
- CD7 (CD7 molecule)
- CDC14B (cell division cycle 14B)
- CDKN1C (cyclin dependent kinase inhibitor 1C)
- CFLAR (CASP8 and FADD like apoptosis regulator)
- CHRNA4 (cholinergic receptor nicotinic alpha 4 subunit)
- CLN3 (CLN3 lysosomal/endosomal transmembrane protein, battenin)
- CLSTN1 (calsyntenin 1)
- CNOT8 (CCR4-NOT transcription complex subunit 8)
- COL4A3 (collagen type IV alpha 3 chain)
- COPZ2 (coat protein complex I subunit zeta 2)
- COX7A2 (cytochrome c oxidase subunit 7A2)
- COX7B (cytochrome c oxidase subunit 7B)
- CPNE6 (copine 6)
- CREBBP (CREB binding lysine acetyltransferase)
- DCAF11 (DDB1 and CUL4 associated factor 11)
- DENND4A (DENN domain containing 4A)
- DIMT1 (DIM1 rRNA methyltransferase and ribosome maturation factor)
- DLG3 (discs large MAGUK scaffold protein 3)
- DNAJC22 (DnaJ heat shock protein family (Hsp40) member C22)
- DNTTIP2 (deoxynucleotidyltransferase terminal interacting protein 2)
- DPP4 (dipeptidyl peptidase 4)
- E2F4 (E2F transcription factor 4)
- ECPAS (Ecm29 proteasome adaptor and scaffold)
- EEF1D (eukaryotic translation elongation factor 1 delta)
- EIF4B (eukaryotic translation initiation factor 4B)
- FH (fumarate hydratase)
- GAPDH (glyceraldehyde-3-phosphate dehydrogenase)
- HBB (hemoglobin subunit beta)
- HCG4B (HLA complex group 4B)
- HLA-DMA (major histocompatibility complex, class II, DM alpha)
- IDH3A (isocitrate dehydrogenase (NAD(+)) 3 catalytic subunit alpha)
- IGFBP1 (insulin like growth factor binding protein 1)
- KIFBP (kinesin family binding protein)
- KLHL20 (kelch like family member 20)
- KYAT3 (kynurenine aminotransferase 3)
- LINC01565 (long independently transcribed non-coding RNA 1565)
- MAPKAPK5 (MAPK activated protein kinase 5)
- MUC1 (mucin 1, cell surface associated)
- NALF2 (NALCN channel auxiliary factor 2)
- NAV2 (neuron navigator 2)
- NPY (neuropeptide Y)
- NRSN2 (neurensin 2)
- NRTN (neurturin)
- NUP133 (nucleoporin 133)
- P2RY14 (purinergic receptor P2Y14)
- P2RY2 (purinergic receptor P2Y2)
- PIGB (phosphatidylinositol glycan anchor biosynthesis class B)
- POP4 (POP4 ribonuclease P/MRP subunit)
- RAI14 (retinoic acid induced 14)
- RBCK1 (RANBP2-type and C3HC4-type zinc finger containing 1)
- RNMT (RNA guanine-7 methyltransferase)
- TBL1Y (transducin beta like 1 Y-linked)
- XBP1 (X-box binding protein 1)
- ZNF783 (zinc finger protein 783)
- ZNF79 (zinc finger protein 79)
- ZNF821 (zinc finger protein 821)
- ZNF83 (zinc finger protein 83)
- ZNHIT2 (zinc finger HIT-type containing 2)
- ZNHIT3 (zinc finger HIT-type containing 3)
- ZNHIT6 (zinc finger HIT-type containing 6)
- ZSCAN12 (zinc finger and SCAN domain containing 12)
